Organism: Mus musculus
Source: Enrichr library RNAseq Automatic GEO Signatures Mouse
Set type: genes differentially expressed between conditions of a GEO RNA-seq study

Up-regulated or higher (250):
Adar, Map3k14, Ly6m, Cd96, Limd2, Usp50, Cnp, Ube2s, Sp110, Myo1g, Irf7, Rps12-ps3, Tbc1d10c, Trafd1, Stk40, Ctsw, Fdx2, Cited4, Prr13, Pik3r5, Cacng6, Dexi, Il2rg, Cyp4f18, Ctrl,
Snrpg, Sema4d, Tysnd1, Phlda2, Bcl2a1b, Pglyrp1, Rasa4, Tnfrsf4, Chrdl2, Znfx1, Gpr132, Gimap7, Mrpl41, Prf1, H2-DMb1, Rinl, Arhgdib, Rac2, Gimap3, Wdfy2, Gpr171, Gm8186, Traf3ip3, Arhgap45, Banf1,
Smarcb1, Rps19bp1, Vav1, Cd101, Trbc2, Apol9a, Rtp4, Ifi35, Foxp3, Septin1, Ppp1r14b, Cd3g, Gmppb, Manf, Shf, Lgals3bp, Bud31, Scgb2b15, Gadd45gip1, C4b, Sash3, H2-Eb1, Tap1, Erp29, C2cd4a,
Scgb2b17, Tap2, Pmepa1, Psmb9, Cd74, Metrnl, Trac, Parvg, Ly6e, Gdf5, Bcl2a1d, Pstpip1, Ctu2, Tcf3, Rnaset2a, Kif22, Ly86, Pfn1, Pomp, Mocs3, Tsfm, Rpl36al, Sfn, Polr2e, Ifi27l2b,
Cmas, Psmb8, Sf3b5, Mospd3, Ppm1m, Ercc2, Fmnl1, Irf9, Gprc5a, Snx11, Prkrip1, Gale, Pelo, Snrpf, Nop10, Cdc34, Nedd8, Pitpnm1, Alas1, Ncf4, Siah2, Rela, Ptgr1, Akna, Trim12a,
Mrpl27, N4bp3, Swi5, Mrps7, Krtcap3, Fam78a, Psmg3, Pgp, Smox, Mrpl51, Psmb10, Gch1, Tomm6, Ebi3, Mid1ip1, Sec61b, Psme2, Usf1, Jak3, Ipcef1, Cma1, Oas1a, Pycr2, Mrps34, Pdcd1,
Lsm4, Cactin, Rnf183, Trim25, Fermt3, Dnajb3, Csprs, Mrpl36, Glrx5, Rpl27a, Arhgap9, Lck, Jmjd6, H2-Q4, Nhp2, Riox1, Armc3, Mrps12, Plekhj1, Def6, Troap, Arl5c, Arhgap30, Dennd1c, Ly6a,
Nme1, Ogfr, Ngdn, S100a14, Ppfia4, Snrpd3, Uba7, Pik3ap1, Zdhhc18, Cd52, Irgm2, Fbl, H2-Ab1, H2-Aa, Sub1, Creld2, Stat2, Rrp7a, Card11, Fyb1, Sp140l2, Sh2d2a, Dusp2, Ccdc12, Stat4,
Ppp4c, Tmsb10, Stip1, Farsa, Klrg1, Izumo1r, Gjb1, Gpx2, Gpsm3, Kcnn4, Pimreg, Relt, Srsf9, Sbno2, Irf5, B4galnt1, Laptm5, Lat2, Pin4, Coro1a, Tuba1c, Traf2, Art2b, Dapk2, Rhoh,
Lat, Sem1, Kti12, Plaat3, Pou2f2, Pik3cd, Oasl2, Itgb7, Rab5if, Emg1, Dynll1, Baiap2, S100a16, Spink4, Mif, Nfkbie, Sh3bgrl3, Them6, Apobec3, Icos, Ppcs, Parp14, Zbp1, Cd5, Dok3

Down-regulated or lower (250):
Ces1f, Aff1, Zfp229, Lrp6, Igf2bp2, Rnf32, Mcc, Add3, AI597479, Map3k13, Itih5, Pskh1, Mier1, Jmy, Sema6a, Zfp677, Retreg1, Dusp16, Ces1b, Snapin, Zfp68, Podn, Rftn2, Epb41l3, Nck1,
Sult1c2, Aspa, Pde6a, Aldh1a7, Zbtb44, Ubxn7, Psd3, Ctns, Lrrc8e, Sdr16c6, Mat2b, Galm, Dpyd, Slc6a4, Mfap3l, Klf11, Rybp, Slc4a4, Akap11, Wee1, Plscr4, Fbxl3, Lmbrd1, Apbb2, Oat,
Heca, Ttbk2, Ttll6, Ces1g, Coq8a, Zfp1006, Kcnq1, Kdsr, G6pc2, Atp7b, Adh7, Gm826, Klf15, Lclat1, Ubc, Tnip1, Lrp13, Ugt2b35, Tns3, Clec14a, Ap4b1, AI182371, Tymp, Rassf9, Insr,
Mrtfb, Akap9, Ppargc1a, Wwp1, Ocln, Enpp6, Cd163, Nedd9, Cd36, Osbpl1a, Sowahc, Stxbp6, Agfg2, E2f3, Klhl24, Nceh1, Peli2, Nptn, BC024978, Mospd1, Zfp874a, Cyp1a1, Slc6a7, Aqp11, Wdfy3,
H2bc21, Harbi1, Gm28269, Zfp607a, Ccni, Sestd1, Mapre2, Zfp760, Avl9, Txnip, Pde7a, Gtpbp8, Crebl2, Entpd5, Pip5k1b, Adamtsl5, Pik3r1, Zkscan8, Zfp775, Zfp119b, Taf4, Capsl, Hapln1, Mertk, Slc17a5,
Atg14, Ugcg, Map10, Pnpla8, Fbxo8, 6330549D23Rik, Ago4, Atp2b1, Gcnt2, Or11a6-ps1, Vit, Sln, Tmtc2, Cldn1, Acsl3, Gls, Irak2, Nipsnap2, Hbp1, Tlk1, Casq2, Mycl, Xkr6, AF529169, Slc16a1,
Kbtbd2, Serinc1, Vegfa, Pnrc1, Tacc2, Zfp113, Upf2, Esrrg, Gm43498, Cdc14a, Pdk4, Enpp5, Klf9, Prkaa2, Best4-ps, Rora, Cnnm1, Foxp1, Zfp959, Slc25a36, Cobl, Lifr, Tmem106b, Brme1, Mtus1,
Slc25a42, Cyp4v3, Fut9, Rhbdd1, Evx2, Ranbp9, Jade1, Arhgap12, Trpm7, Rasgef1b, Pias2, Mal, Xpr1, Bmp2, Agtr1a, Galnt15, Ehhadh, Dync1li2, Hsd3b2, Nt5c3, Trim23, Txlng, Hectd2, Myom3, Il15,
Rabgap1, Btg1, 9330151L19Rik, Mbnl2, Gp6, Ikbkg, Rev1, Fbxo31, Irf2, Zfp784, Ankrd29, Trdmt1, Gclc, Tmem95, Tsku, Rmnd5a, Mid2, Tmlhe, Rnf13, Fmo2, Irs2, Cnksr3, Ntn4, Sgtb, Aldh6a1,
Zkscan1, Slk, Gab1, Fgd4, Papss1, Zc2hc1a, Sptbn2, Cpt1b, Kat6b, Etfrf1, Hepacam, Lhx2, Nfkbia, Ppp1cb, Arsk, Maf, Gm5141, Rundc3b, Farp2, Crebrf, Rb1cc1, D6Ertd527e, Gm11225, Slc12a6, Ubb-ps

Gene set: Il-12P40-Related Cytokines Colitis Nemoiec-Ko GSE123316 3
Study: GSE123316
